Organism: Homo sapiens
Source: Enrichr library LINCS L1000 Chem Pert
Set type: genes differentially expressed after treatment with a drug or compound
Resource: https://clue.io/

Up-regulated or higher (25):
ATP2A3, CDKN2A, CXCL10, DDIT4, DNAJC12, DYNLT3, FASN, GATA6, GHR, GOLGA8A, GOLGA8B, IRS1, KYNU, LDOC1, LGALS3BP, NPY1R, PDZRN3, PHLDA2, PSD3, PTGIS, RARRES1, SERPINA3, SLC19A2, SULF1, TOX3

Down-regulated or lower (94):
AURKA TPX2 CCNA2 ZDHHC6 KIF11 CEP55 PLK1 H2AX TOP2A STMN1 BIRC5 NCAPH GINS2 KIF18B MKI67 PTTG1 PBK CDC6 TMPO SCGB2A1 SPC25 HJURP HELLS UBR7 ADD3
NCAPG HMGB2 PRIM1 NUSAP1 FANCI RRM2 DTL GTSE1 PRC1 CENPU NSD2 USP1 CDCA3 LMNB1 NEMP1 MCM2 KIF15 ESPL1 CCNF PCNA CENPF RRM1 FOXM1 YKT6 SPAG5
KIF20A TAGLN FEN1 H4C3 CENPN SCGB1D2 ASPM CDC25A CENPA NDC80 RACGAP1 CDKN3 TACC3 SHCBP1 MCM5 UBE2C KIF23 GTPBP8 KIF4A KCTD12 GGH MCM10 TTK SMC2 DLGAP5
SLC26A2 ATAD2 TUBB4B TRIP13 NEK2 MYBL2 BRCA1 NEIL3 GMNN PLK4 HMGB1 PHGDH CDK1 MELK POSTN CENPE SMC4 BUB1 HMMR

Gene list: LJP006 MCF7 24H-palbociclib-0.12
